# TAK-733_SNU-1

Organism: Homo sapiens
Source: Harmonizome dataset Tahoe Therapeutics Tahoe 100M Perturbation Atlas
Set type: drug perturbation
Association: gene-drug perturbation associations by differential expression of gene following drug perturbation
Measurement: gene expression by RNA-seq

TAK-733 perturbation in SNU-1 cell line (Tahoe Therapeutics)

Increased expression (100):
EEF2, HDAC9, PDE4D, HSPA8, SAMD4A, PABPC1, HUWE1, CPED1, EEF1A1, PDGFC, ITGB1, SPTAN1, HNRNPA1, TEAD1, RPL3, EGFR, MYO5C, SSBP2, HSPA9, APP, HSP90AB1, MACF1, LPP, PPM1L, PRELID2,
IARS1, AMOTL2, LOC112694756, GLI2, WNK1, TRIM44, CREB5, CRIM1, ARID1A, BACH2, PRKDC, MYH9, PTPRG, PUM3, ZNF608, SMYD3, FAT1, EML4, PNN, ATP9B, SRRM2, ZFAND3, MSI2, MACROD2, DENND1A,
DYNC1H1, CHCHD3, JUN, EXT1, PPP2R2A, EIF4B, CCNY, RPS4Y1, PRRC2A, NOP56, ARID5B, ANK2, MYOF, PLEKHB2, HIVEP2, PDE4B, LRPPRC, RACK1, GPHN, FHAD1, AHCYL2, RAD50, CLIP1, DNAJC5, CAMSAP2,
KMT2D, DOCK3, MAST2, CTTN, KMT2C, PPP1R15A, SFTPA2, NCOR1, EIF4G1, USP47, WDR43, ASCC3, AGPS, TRMT11, LRRC7, TGFBR3, CORO1C, GNPDA1, DSCAM, PPP6R3, CAMK2D, XKR6, DDX17, APLP2, VWA8

Decreased expression (100):
PTMA GAPDH VCL TPT1 RPS6 S100A6 PKM FOXP1 RPL35A BMP10 NUCKS1 RPL34 CCND1 RBMS3 MYL12B NBEA S100A4 TOP2A PFN1 RPLP1 CALM2 MT2A DPYD ERO1A RPS8
S100A9 ARL4C POTEF CENPF SERPINB1 SMC4 MINDY2 TMSB10 ADAM10 SMC3 TXNRD1 ACTG1 PRDX2 RPS24 FTL RPL27A HSPB1 RPS25 RPL9 CACNB4 RPS16 GCLM SMNDC1 EVI5 RPS19
FLNB RBM25 TMSB4X ALDH3A2 TPX2 ENO2 RPL19 S100A10 RPL32 KHDRBS1 HEG1 CYB5B B3GALT1 GNAS TJP1 PYGB RPL7A IGF2 PTMS DEK PHIP RBPJ TUBA1B RPL36A DUSP6
TMEM158 RPS14 LOC102724023 MKI67 ZMYND8 RPLP2 CBX3 EBNA1BP2 ARL6IP1 DSTN SCD NPAS2 RPS21 UBE2K CALM1 TOMM20 SEPTIN7 HLA-B PSIP1 RPL11 TXNIP NQO1 ATF4 POLR2A RPLP0
